Organism: Mus musculus
Source: BioGRID ORCS
Library: CRISPRn targeted mouse library (Liu, 2020) (CRISPRn, knockout, Cas9)
Format: Pool, negative selection
Genes scored: 566
Analysis: MaGeCK
Hit criterion: Score.1 (p-Value) < 0.05 AND Score.2 (FDR) < 0.05
Study: Liu X (2020), PMID 32355287

Hits (49):
- Fancb (Fanconi anemia, complementation group B): p-Value 4.96e-06
- Fancg (Fanconi anemia, complementation group G): p-Value 4.96e-06
- Ercc4 (excision repair cross-complementing rodent repair deficiency, complementation group 4): p-Value 4.96e-06
- Chaf1b (chromatin assembly factor 1, subunit B): p-Value 4.96e-06
- Fanca (Fanconi anemia, complementation group A): p-Value 4.96e-06
- Tonsl (tonsoku-like, DNA repair protein): p-Value 2.48e-05
- Mcm9 (minichromosome maintenance 9 homologous recombination repair factor): p-Value 2.48e-05
- Brip1 (BRCA1 interacting protein C-terminal helicase 1): p-Value 2.48e-05
- Fancc (Fanconi anemia, complementation group C): p-Value 3.47e-05
- Rad9a (RAD9 checkpoint clamp component A): p-Value 5.46e-05
- Pole2 (polymerase (DNA directed), epsilon 2 (p59 subunit)): p-Value 6.45e-05
- Lig4 (ligase IV, DNA, ATP-dependent): p-Value 7.44e-05
- Dclre1a (DNA cross-link repair 1A): p-Value 8.44e-05
- Ube2t (ubiquitin-conjugating enzyme E2T): p-Value 9.43e-05
- Ercc1 (excision repair cross-complementing rodent repair deficiency, complementation group 1): p-Value 0.000104
- Fanci (Fanconi anemia, complementation group I): p-Value 0.000104
- Cdca5 (cell division cycle associated 5): p-Value 0.000104
- Nsmce3 (NSE3 homolog, SMC5-SMC6 complex component): p-Value 0.000124
- Smc3 (structural maintenance of chromosomes 3): p-Value 0.000263
- Rnaseh2a (ribonuclease H2, large subunit): p-Value 0.000263
- Polq (polymerase (DNA directed), theta): p-Value 0.000263
- Fancd2 (Fanconi anemia, complementation group D2): p-Value 0.000382
- Slx1b (structure-specific endonuclease subunit SLX1B): p-Value 0.000402
- Exo1 (exonuclease 1): p-Value 0.000412
- Msh2 (mutS homolog 2): p-Value 0.000422
- Faap100 (Fanconi anemia core complex associated protein 100): p-Value 0.000422
- Ywhae (tyrosine 3-monooxygenase/tryptophan 5-monooxygenase activation protein, epsilon polypeptide): p-Value 0.000432
- Ruvbl2 (RuvB-like AAA ATPase 2): p-Value 0.000462
- STRA13: p-Value 0.000462
- Ppp4c (protein phosphatase 4, catalytic subunit): p-Value 0.000511
- Mcm8 (minichromosome maintenance 8 homologous recombination repair factor): p-Value 0.000521
- Babam1 (BRISC and BRCA1 A complex member 1): p-Value 0.00065
- Fan1 (FANCD2/FANCI-associated nuclease 1): p-Value 0.000769
- Pnkp (polynucleotide kinase 3'- phosphatase): p-Value 0.000769
- Fancl (Fanconi anemia, complementation group L): p-Value 0.000829
- Fancf (Fanconi anemia, complementation group F): p-Value 0.000839
- Trrap (transformation/transcription domain-associated protein): p-Value 0.000968
- Pcna (proliferating cell nuclear antigen): p-Value 0.00106
- Pold1 (polymerase (DNA directed), delta 1, catalytic subunit): p-Value 0.00107
- Abraxas1 (BRCA1 A complex subunit): p-Value 0.00116
- Hmgb1 (high mobility group box 1): p-Value 0.00127
- Fancm (Fanconi anemia, complementation group M): p-Value 0.00127
- Rpl13a (ribosomal protein L13A): p-Value 0.00134
- Rpa1 (replication protein A1): p-Value 0.00189
- Supt6 (SPT6, histone chaperone and transcription elongation factor): p-Value 0.00218
- Tfrc (transferrin receptor): p-Value 0.00244
- Brcc3 (BRCA1/BRCA2-containing complex, subunit 3): p-Value 0.00249
- Epc2 (enhancer of polycomb homolog 2): p-Value 0.0033
- Mtor (mechanistic target of rapamycin kinase): p-Value 0.00394

Screen: Decreased resistance to drug in CH12F3, Thio-TEPA 1 µM
The authors combined chemical screens using 36 DNA-damaging compounds with targeted CRISPR knockout screens focused on 414 DNA repair genes in the mouse CH12F3 lymphoma cell line.
Cells: CH12F3 (Lymphoma Cell Line)
Setup: Drug Exposure, 12 Days, Thio-TEPA 1 µM
Phenotype: response to chemicals
